GSK1059615_A-427
Homo sapiens, Harmonizome dataset Tahoe Therapeutics Tahoe 100M Perturbation Atlas

GSK1059615 perturbation in A-427 cell line (Tahoe Therapeutics)

Set type: drug perturbation
Association: gene-drug perturbation associations by differential expression of gene following drug perturbation
Measurement: gene expression by RNA-seq

Increased expression (100):
SEMA3A, HMGA2, JMJD1C, PDE4D, YAP1, SCD, MMP12, SEMA3C, RAB7A, PITPNC1, ANK2, EHBP1, NLGN1, SMURF2, HERC4, DCBLD2, ERC1, BCHE, USP34, HSP90AB1, MACF1, RTN4, CTNNA1, ASPH, VMP1,
DENND5A, MTAP, PDGFC, NPC1, ITGB1, ANKS1B, ZFAND3, FNIP1, UAP1, NABP1, DIP2B, MCL1, RIMS2, TAS2R14, USP9X, HIVEP2, SETX, ADIPOR2, TMEM41B, TPM3, EDARADD, CCNG2, NBEAL1, RABGAP1L, SLC38A2,
GOLGB1, LPP, DNAH14, SPATS2, PMEPA1, ITGA2, TRIO, IPO7, CEP112, N4BP2L2, AGAP1, DST, LRBA, NHSL1, NFAT5, PCBP2, TFPI, SRGAP1, ZSWIM6, INTS6, XPOT, DYNC1H1, NIBAN1, EXOC6B, HUWE1,
ANKRD12, ITGBL1, AFF4, DOCK3, MAP1B, HSPA8, ZEB1, ZBTB20, PTPRZ1, CUX1, TBL1XR1, SYNE2, LRPPRC, CDC42BPA, PRKCE, UBE2E2, USP14, DSCAM, DPYD, EXOC4, CANX, EIF5, MSRB3, BPTF, NAV3

Decreased expression (100):
VIM, GAPDH, TMSB10, AREG, FTL, SLC2A3, ALDH1A1, PTMA, ANXA1, MYL12B, CNRIP1, PFN1, KIF5B, RPS3, YBX3, RPS19, EDN1, RPL36, RPL8, RPL19, RPL23, ARL6IP1, YBX1, RPLP1, RPS8,
HSPB1, RPL35A, H1-0, BIRC3, HSP90AA1, SF3B2, ATP5F1B, NUCKS1, NAP1L1, CXADR, RPS6, RPS24, RPL26, GCG, RPLP2, DKK1, HMGA1, WDR45B, TPT1, RPS27A, TPI1, RPL12, PEG10, MGAT4C, TOP2A,
CCND1, CALM2, LDHB, RPL34, TMEM123, RPL11, KDM3A, MYL12A, RPS16, PGK1, RPL38, CCT4, ECT2, GNAS, LMAN1, TAF1D, NACA, VDAC1, LOC112694756, HNRNPU, RPL32, SEPTIN7, CLDN1, RPL28, BTG3,
HMGB2, PABPC1, RAD21, RACK1, NME2, HSPD1, RPS14, PDK4, SMC4, ATP5F1E, RPS29, RPS21, CELF2, WSB1, HNRNPA2B1, RPS5, ZNF292, KHDRBS1, R3HDM1, CCDC88A, RPL31, HMGB1, NCOR1, PJA2, RPL18
